# Apremilast

Organism: Homo sapiens
Source: Enrichr library LINCS L1000 Chem Pert Consensus Sigs
Set type: genes differentially expressed after treatment with a drug or compound
Resource: https://maayanlab.cloud/sigcom-lincs/#/Download

Up-regulated or higher (245):
PFKP, DAXX, FDX1, NR2F1, RND3, HSD17B6, FAM13A, GPC3, LITAF, ST6GALNAC5, PLXNB2, SC5D, CHMP6, CREB3L2, HOXD1, PDE2A, GOLGA8A, IGFBP5, EIF2S3, NUDC, GNE, MDFIC, RIDA, LAMP5, CRYM,
TBL1XR1, LCMT2, CANX, DDX42, ZC3H13, PDP1, LAP3, WSB1, SRD5A1, PCCB, GTF2H5, HK2, AKR1C2, PCBP2, CHN1, DDX3X, UNG, SPRED2, ARNT2, GINS4, ZNF395, SCGB1D2, WASHC4, LSM5, PIK3CA,
PLA2G4A, SDS, CADM1, C4BPB, GLUD2, HSPE1, NTS, SERPINF1, SCGB2A1, ENPP2, PTPRF, LUM, ENY2, UBQLN2, DUSP1, CALD1, SYT1, PGRMC2, MED28, SLC75A1, CITED2, ORC1, SLC38A2, NMU, THY1,
CCNF, TPBG, MAT2B, SELENOP, HILPDA, ANO1, FSD1, SCPEP1, SLC2A3, UQCRB, SMAD4, NPTX1, OLFM1, IVNS1ABP, FOXN3, CPOX, NDN, RRS1, HEBP2, ABHD3, CAPZA2, CPS1, GDE1, HMG20B, CD36,
NPTN, LY6E, ST6GAL1, MAN1A1, CCNG2, GOLT1B, PERP, TMEM123, GOLM1, DUT, PLTP, NETO2, DCTN4, TPD52L1, PLEKHM1, COL3A1, NREP, L1CAM, CASP10, CBS, EZR, CA2, SLC29A1, FRZB, ITGB1BP1,
MFAP5, PCNA, GNMT, GRK5, EIF5A, NIF3L1, KCNS3, SDC2, HSPA4, GPX4, PPP2R3C, KCNK3, PPP3CA, MTERF3, ATP2A3, CHMP5, RARRES2, TOB1, PDCD6, SYCP2, MYO1B, UQCRQ, TMEM45A, RTN2, SCAF11,
LSM8, DNALI1, SMARCA5, PGAM1, ZNF589, ADH1B, TNFRSF21, TBPL1, FBXL12, UBE2B, VEZF1, MAF, TMEM158, MAGEA3, TMEM50B, KDM3A, HOXB2, PLCB1, COL15A1, CPB1, HAT1, SLC19A2, LY96, CYP4B1, GSTA1,
PLK2, ASPH, CPE, TES, UGT2B15, PDIA4, NIT1, ALB, RFNG, AQP3, PELO, TLE5, GRB7, AP3S1, ISOC1, CAST, FGB, TM7SF2, ARHGAP4, ACKR3, MRTFB, CHGB, GNPTAB, P4HB, C2CD2,
GNAS, TMSB15A, RAB21, AKR1C3, GREM1, ADI1, SLCO3A1, CXADR, HACD3, INHBB, CSRP2, RXYLT1, SLC38A1, SH3BGRL, CRIP1, HLA-DMA, ACVR1, TENT4A, CAMK2N1, NME1, RPS6KA2, FKBP4, GPNMB, VEGFB, MN1,
CHN2, PANX1, CP, TGIF1, XRCC5, FGFR2, UCP2, SCAND1, INA, DPYSL3, NR4A2, ASPN, TRAM1, MAGEA6, MAN2A1, OSGEPL1, FKBP5, SNAP25, SS18, AKR1C1

Down-regulated or lower (249):
ACE2, ACOT9, ACSL5, ACTN1, ADA, ADAMDEC1, ADD3, ADGRG1, ADRB2, AGR2, ALDH1A3, ALDH3A1, ANP32E, ANXA3, AOC1, AQP4, ARHGDIB, B2M, BCAS1, BCL2A1, BHLHE41, BIN1, BMP2, C3, CAMK2B,
CAPN3, CAPN6, CCL5, CCNB2, CCR1, CD320, CD69, CD74, CD8A, CD8B, CDC14B, CDH3, CDKN3, CHI3L1, CHI3L2, CKM, CLCN4, CLU, CNIH3, COQ8A, CORO2B, CREB5, CSF2RB, CST7, CSTA,
CTSD, CTSH, CX3CR1, CXCL1, CXCL2, CXCL3, CXCL5, CXCL8, CYP1A1, DES, DLGAP5, DNAJB2, DNM1L, DNM3, DPEP1, E2F2, EFNB2, ELANE, ENC1, ENG, EPB41L3, EPCAM, EREG, F3, FABP7,
FAM107A, FAM171A1, FCN1, FERMT1, FJX1, FN1, FOSL1, FOXA2, GALNT14, GFAP, GFPT2, GP1BB, GPER1, GPM6B, GZMA, GZMB, GZMH, HAMP, HBEGF, HCLS1, HIVEP2, HMGCS1, HMOX1, HOPX, HTRA1,
ICAM2, ID4, IER2, IFI27, IFITM1, IGFBP4, IGLL1, IL2RG, IL32, IL7R, JAG1, JMJD6, JUN, KCNJ15, KIF1A, KLK10, KLK6, LAMA3, LAMC1, LAMC2, LCK, LCN2, LEF1, LGALS1, LGALS2,
LGALS3, LGR5, LIF, LIPG, LPAR2, LTBP1, LTF, LY75, LYZ, MACF1, MAGED1, MALL, MAMLD1, MAP4K4, ME1, MGP, MIA, MICAL2, MLPH, MMP1, MMP14, MMP7, MMP9, MS4A1, MSLN,
MTMR11, MUC5B, MYBL2, MYL1, NID2, NISCH, NKG7, NR1D2, NRIP3, NRP1, OLFM4, OLR1, OPN3, PADI2, PDZK1IP1, PI3, PLAC8, PLAT, PLEK2, PMP2, POSTN, POU2AF1, PPBP, PPM1H, PRF1,
PRMT1, PRSS3, PSMB8, PSMB9, PTCH1, PTGDR, PTGDS, PTPRD, PTPRE, PTX3, RAP2A, RASGRP1, RASSF4, RDH11, RELB, RHOC, RRAS, S100A11, S100A12, S100A8, S100A9, S100P, SAMD4A, SASH3, SCG5,
SEL1L3, SELL, SERPINA1, SERPINA3, SERPINB1, SERPINB5, SERPINE2, SKI, SLC25A36, SLC39A8, SLC44A1, SLC4A4, SLC5A6, SLC7A1, SLC7A5, SLCO1B3, SMOX, SMPX, SPARCL1, SPINT2, SPP1, SPRY2, SRC, SRGN, SRPX,
TARP, TCTA, TENM4, TFEB, TIMP4, TJP2, TLR4, TMCC1, TMEM255A, TNFAIP3, TNFRSF17, TNS3, TP53, TRIP10, TSC22D1, TSPOAP1, TTN, TXNIP, VAMP8, VAV3, WSB2, WT1, ZBTB38, ZNF274
